Organism: Rattus norvegicus
Source: Enrichr library DrugMatrix
Set type: genes differentially expressed in rat or human cells and tissues after a compound
Resource: https://ntp.niehs.nih.gov/drugmatrix/

Up-regulated or higher (281):
Acaa1b, Acaa2, Acadl, Acadm, Acadvl, Acox1, Acsl1, Acsl3, Acsl4, Acyp1, Adora3, Adtrp, Ahcy, Aldh6a1, Ammecr1l, Ankrd10, Ankrd13c, Anp32e, Apoa1, Araf, Arl2bp, Atp1b1, Atp5pb, Atp6ap2, Atp6v0b,
B3GNT1, Babam2, Bri3, Btbd1, C1qbp, C5h1orf210, Ca2, Cbr4, Cd63, Cdc42, Cdc50a, Cebpd, Cela1, Cept1, Churc1, Cipc, Cisd1, Clec4f, Clk4, Clp1, Clpx, Cmbl, Cmpk1, Cops9, Copz2,
Coq7, Cpt1b, Csde1, Cstb, Ctsf, Ctsh, Cyb5b, Decr1, Defb1, Derl1, Dhrs11, Dhrs3, Dis3l, Dlat, Dnaja2, Dnpep, Dram2, Dusp11, Dynll2, Eci3, Ehhadh, Eif2s3, Eif5, Ephx2, Eps8,
Etnk1, Fads1, Fam180a, Farsb, Fgf9, Fmo5, Fndc3a, Ftcd, Gadd45a, Gadd45gip1, Gk, Glod5, Glyatl2, Gnmt, Golga7, Grpel1, Gsta2, Guk1, Hacl1, Hadhb, Hao2, Haus7, Hdac6, Herpud1, Hprt1,
Hspa8, Hspe1, Ibsp, Immt, Inmt, Ipo7, Isyna1, Itpa, Jade1, Jup, Kgd4, Khdc4, Klf9, Kmo, Lage3, Lamtor2, Laptm4b, Ldha, Ldhal1, Lias, Lsm10, Lypla1, Macrod1, Maf, Manba,
Marchf6, Mat2b, Mbl1, Mccc1, Mcrip2, Me1, Med1, Mgmt, Mmp11, Mmp2, Mpnd, Mrpl15, Mrpl16, Mrpl28, Mrpl9, Mrps12, Mrps30, Mrps31, Mrps33, Mrps35, Mrps7, Nae1, Naxd, Ndufb11, Ndufb8,
Ndufs7, Nfe2l2, Nipsnap1, Nlk, Nnt, Npc2, Nr1h4, Nudt7, Pbld1, Pccb, Pck1, Pdcd6ip, Pdk4, Pef1, Per1, Pex11a, Pex39, Pfdn5, Phb2, Phf21a, Pigr, Plpbp, Pnpla2, Pnrc2, Pold4,
Pole4, Polr2g, Ppa1, Ppif, Ppp1cb, Ppp1r1a, Prps1, Prpsap2, Psma1, Psma6, Psmb7, Psmd5, Psmd6, Psme1, Ptcd3, Ptgds, Pxmp4, Pyroxd2, Rbis, Rbm48, Rbmx, Rbpms2, Retsat, RGD1565157, Rheb,
Rhog, Rnf128, Rnf181, Rnf19a, Rnf5, Rpl10, Rpl23, Rpl35a, Rpl39, Rpl6, Rps10, Rps17, Rps19, Rps20, Rps3a, Rraga, Rybp, S100a16, Sar1b, Sc5d, Sccpdh, Scd2, Selenof, Serbp1, Serp1,
Sft2d1, Sirt7, Slc22a1, Slc25a20, Slc25a25, Slc27a2, Slc31a2, Slc35b3, Slc4a4, Slc6a13, Slc6a18, Snx5, Spcs3, Sptlc1, St3gal6, Stradb, Stt3b, Sub1, Suclg1, Tarbp2, Tent2, Thada, Thap3, Timm10, Timm13,
Timm21, Timm23, Timm8a1, Tmed7, Tmem205, Tmem223, Tmem252, Tmem256, Tmem82, Tmlhe, Tob2, Tprg1l, Trap1, Trappc2, Trappc6a, Trim28, Tsc22d3, Tspan12, Ube2b, Ubl3, Uqcrc2, Use1, Usp2, Vnn1, Vps29,
Wbp2, Xylb, Yipf1, Yipf5, Zfp462, Zfp746

Down-regulated or lower (319):
Sptbn1, Cox5a, Perp, Aadat, PTHR1, Pcbp1, Sumo3, Bkgd, Fahd2a, Pdgfa, Copz1, Dynll1, Oxa1l, Dio1, Bach1, Aspa, Psph, Tst, Acta2, Cryab, Arpc1a, Acsm2, Prph, Pip4k2a, Enpep,
Rpl29, Odc1, Eif4a1, Fbln5, Tubb5, Lamtor3, Calml4, Eef1b2, Slc16a1, Fos, Tuba1b, Atp5f1c, Msrb1, Pacsin2, Fn3k, Gnb1, Dao, Sypl1, Haao, Wdr83os, Smurf2, Prc1, Anapc2, Hmgn1, Lyz2,
Amfr, Mag, Fam20c, LOC100125365, Atp5f1a, Pah, Lactb2, Csrp1, Ltbp4, Nlgn2, Txnip, Col6a3, Hsd11b2, Tpcn1, Cpt1a, Pgam1, Psat1, Trim35, Tmem127, Ezr, Rnaset2, Adi1, Wfdc2, Glul, Prdx2,
Pofut2, Cx3cl1, Pttg1ip, Dpp4, Hexa, Stmp1, Selenop, Fbxw5, Stard7, Ip6k1, Kank1, Pabir1, Prpf39, Slc25a10, Anpep, Spp2, Septin2, Cxcl16, Ybx1, Hnmt, Rab29, Tollip, Osgin1, Pts, Txn1,
Mpp1, Popdc2, Mif, Col4a1, Ctsl, Cycs, Tff3, Cxcl12, Wsb2, Pcolce, Pgk1, Tln1, Psmb3, Apoe, Cyp2e1, Mxd4, Tpt1, Nedd4, Bsg, Dhrs1, Ctdsp1, Ndufa3, Galnt11, Xpo1, Ugdh,
Zfp36l1, Ndufb10, Lgals3bp, LOC690109, Degs1, Apoo, Cfl1, Gatm, Slc7a12, Bcap31, Pdzk1ip1, Lrp2, Mpc1, Cox7b, Mbd3, Mgp, Cuta, Mgat4b, Pdk2, Tsc22d1, Atp5po, Rpl10a, Acss2, Arf4, Puf60,
Cd74, Glb1, LOC302085, Gpx3, Wdr1, Col18a1, Proc, Zfx, Rps6, Myh9, Ccl2, Ldhb, Nrep, Khk, Plac8, Cotl1, Pkig, Dstn, Bex3, Vdac3, Smad5, Hmga2, Sdcbp, Gspt1, Rps11,
Ywhah, Igfbp5, Kiaa1191, Btbd2, Eif2s1, Tgm2, Rps15, Tmem14c, Septin4, Epcam, Cltrn, Vkorc1, Ggh, C13h1orf115, Furin, Ak2, Sdhb, Atp5mf, Folr1, Slc3a1, Etfb, Krt7, Gsta3, Rpl12, Sdhd,
Ap2m1, Akr1a1, Nsmce1, Nit1, Fmo3, Rdm1, Cndp1, Cbs, Snrpb, Camk2n1, Samm50, Cryz, Uqcrh, Atp5f1d, Park7, Crtap, Rpl32, Agxt2, Tagln, Tubb4b, Vim, G6pc1, Stmn1, Gclm, Btf3,
Ndufb5, Tns1, Ldhd, Abhd14b, Rbm8a, Dgkg, Ehd1, Sparc, Slpi, Snw1, Nid2, Dus1l, Slc37a4, Pcyt1a, Cpq, Dcxr, Nherf1, Pecr, Cyb5a, Dhx16, Spp1, Cxxc5, Fahd1, Upb1, Esd,
Flna, Slc19a1, Akr7a3, Cbx6, Tmed2, LOC685548, Gabarap, Prxl2b, Calm3, LOC103690178, Casr, Coa5, Gclc, Psme4, Anxa5, Id2, Scrn2, Tagln2, Mgst1, Pnp, Psmd4, Slc22a2, Atp6v0e2, Ces1c, RGD1565889,
Ndrg1, Sert1, Ren, Pdzd11, Umod, Prelid1, Sostdc1, Pth2r, Atp5mc2, Igsf11, Fxyd2, Jun, Fbp1, Palm2akap2, Dpp7, Acy1, Lamp1, Atp5mc3, Col4a5, Eif4g2, Grhpr, Ppp1ca, Sesn1, Slc25a3, Kcna2,
S100a4, Sfrp2, Fmo1, Egf, Abca2, Ptpn23, Rida, Ndufb7, Anp32a, Hsbp1, Gstt3, Btg2, Slc7a7, Hadh, Rbbp7, Sephs1, Slc2a5, Slc22a18, Psmd2

Gene set: Clofibrate-500 mg/kg in Corn Oil-Rat-Kidney-3d
